# 18β-Glycyrrhetinic acid_NCI-H1792

Organism: Homo sapiens
Source: Harmonizome dataset Tahoe Therapeutics Tahoe 100M Perturbation Atlas
Set type: drug perturbation
Association: gene-drug perturbation associations by differential expression of gene following drug perturbation
Measurement: gene expression by RNA-seq

18β-Glycyrrhetinic acid perturbation in NCI-H1792 cell line (Tahoe Therapeutics)

Increased expression (100):
AKAP12, GPRC5A, PCBP2, NDRG1, SMAD3, ITGA2, MT2A, ABTB2, PLOD2, ANGPTL4, NAV2, MAGI2, HSP90AA1, APLP2, HIVEP2, GRB10, RUNX1, B2M, IFI44L, ENO1, LDHA, RPS12, ECE1, GLS2, IMMP2L,
FTL, SAMD9, LHFPL2, EEF2, RPS17, MAP4K4, ALCAM, RPL23, TIMP1, MYC, FLNB, EFNA5, PARP8, RARB, FAM13A, PPFIBP1, RPS19, RPL12, BNIP3L, RPL11, TGM2, WWTR1, DCBLD2, KCNMA1, INTS6,
YWHAZ, SOX9, EPS8, LOX, AHR, FHIP1A, PRELID2, NEDD4L, SERPINE1, RACK1, NOTCH2, HIVEP3, MED13L, RAD51B, FBXO32, MSN, LOXL2, PLIN2, NEBL, RAI1, HIPK2, ZNRF1, GBE1, VEGFA, ANXA1,
ZNF292, YBX1, BHLHE40, PDK3, YBX3, TMTC2, PTPRM, ATP1B1, BIRC3, SQSTM1, SMYD3, HNRNPA1, ZNF638, SON, PTK2, RPS3, SKAP2, CAV1, RAB8B, GALNT1, SIK3, RPS24, HSP90AB1, TGFBR1, DYNC2H1

Decreased expression (100):
CXCL8, FN1, OSMR, NRG1, PDE4D, IGFBP3, PTGS2, PTPN12, CAMK1D, HSP90B1, ZMYND8, DPYD, HSPA5, CDH13, AGAP1, RAB1A, GOLGA4, SERPINE2, RBM39, STC1, CSGALNACT1, GLCCI1, PTMA, KDM2A, NPC1,
TMSB10, P4HB, VRK2, RABGEF1, MEF2A, PID1, CANX, GFPT1, HM13, MAP3K5, ANKRD28, ZEB2, CD44, PITPNC1, CLIC4, GNB1, SNX9, DNAJC1, SEMA3A, RALA, ABCA1, AOPEP, TPM4, MKLN1, SEC31A,
NF1, RAB27B, APBB2, ADAMTS6, ETV6, PRRX1, USP34, CYP1B1, TRPC4AP, TRPS1, NRP1, IQGAP1, CUX1, DNER, COL12A1, DENND4A, S100A6, NAMPT, MAP1LC3B, ASH1L, PAPPA, CLMP, SCD, TAS2R14, NAV3,
CALU, ANK3, BPTF, MINDY2, ABCA6, VIM, BMERB1, HEG1, HDLBP, IER3, LMAN1, INSIG1, TMEM165, NBEAL1, MAP4, ADAMTS12, ANXA10, LTBP1, MTSS1, RSU1, KYNU, NPAS2, BMPR2, TMSB4X, FRMD4A
